Organism: Homo sapiens
Source: Harmonizome dataset LINCS L1000 CMAP Chemical Perturbation Consensus Signatures
Set type: small molecule perturbation
Association: gene-small molecule associations by differential expression of gene following small molecule perturbation
Measurement: gene expression by L1000 assay

Increased expression (226):
SPG11, TCF12, ROR1, UPF3A, TRAPPC11, RASA1, PPWD1, TMEM258, COCH, SKIC3, BTN3A2, ABCG1, PIGB, PDZRN3, MANSC1, GALK2, TMPRSS15, GSAP, N4BP1, ULK2, RASAL2, BLTP1, PRCP, BTN3A3, CTSK,
UBASH3A, VPS50, IFI16, ZNF280D, ZNF532, ZNF112, SLC12A6, KERA, RNF111, ARGLU1, RHOQ, SSX1, SPAG16, SLC16A4, SCN3A, S100PBP, ARHGEF2, PRKD1, MANEA, TMCO6, SPG21, MAGEA11, DUT, USP3, ENAH,
GATAD1, NEMF, TBC1D12, ABCC10, PLA2G12A, WIPF1, SEMA3A, CNTLN, DSG2, DDX17, FAM193A, NCK2, ALG13, PIK3C3, SLC38A6, DPYD, RCOR3, HIF1A, ACVR1, OARD1, MAP4K3, BBIP1, NOTCH2, ALX1, FBLN1,
DHX15, PTPN12, HMG20A, KANK2, KRIT1, IL12B, SETBP1, RECK, AGA, NABP1, SLTM, ACP3, PKD2, ZFYVE26, RERGL, TNFSF12, ORAI3, HDDC2, FMOD, BAZ2B, COX7C, LRRC15, NAA40, ATM, IL27RA,
LRCH3, NID2, PIGK, MAGEA12, TXNDC15, MAGEC1, BMPR1A, ITGAM, FBXL4, DCTD, CCPG1, PLXNC1, SNAPC5, BBS1, LY75, MLPH, PLEKHA5, CTSL, KIF2A, CASD1, MNS1, PSMB9, ZNF287, IL26, APOOL,
SMARCC2, KLRC3, MELK, HLA-DMA, GLT8D1, THBS4, EXOC7, SLC25A13, RDH11, SOX11, LONP2, FBXL7, PI4K2A, GFOD3P, RAP1A, PNISR, CT62, DUSP5, STAM2, KNL1, P2RY10, SLC24A1, KLHL20, SLC35E3, EVC,
CSN1S1, STAG2, MAF, LRBA, FOLH1B, TBL1X, MORF4L1, TRPC1, CFAP43, PCNX4, ZNF518A, REXO2, PLXDC1, DTWD1, IBTK, RPA1, THNSL1, CYTIP, PPIE, MON2, STK32B, GNAT3, TRMT61B, MED21, ANKRA2,
TM4SF1, MSH3, DPP8, PHF3, SDR39U1, EEF1AKMT3, TRIP4, NLRP1, TOPBP1, PPM1B, TMEM254, CREBBP, MCM6, HSPA1A, TZMP1, ZMIZ1, MED14, TRIM44, ZNF268, GLRB, SORD, FAM149B1, ZNF236, CLCC1, LRP4,
PDGFC, ZNF638, POLI, LINC00115, RBM23, VPS37C, GTF2IRD1, DYM, FBXL5, RPL37, METTL9, NOTCH2NLA, FOXF2, MPPED2, RGS20, IRF2, ATRX, ZNF334, ITGBL1, CLGN, PTBP2, WWP1, PHF14, WDR19, NIN,
OMD

Decreased expression (315):
ATP2B3, RPIA, GET1, CLPTM1, GPR50, ATOH1, GSK3A, KCNQ3, CTSD, TMEM59L, SYN1, TMEM259, TNFRSF10D, BAK1, ATP1A3, MAS1, TOLLIP, SYP, TOM1L2, KIF5A, TAOK2, ILK, MYBL2, BLTP2, EEF1A2,
DLST, HS6ST1, GRIN2C, TUBB3, RNF208, MRPL4, RAB14, CALB2, SGTA, NSMF, SIRT6, NRBP1, CEBPA, CLTB, ANXA6, PFDN6, OLA1, SAMD4B, PKMYT1, GFI1, DNAJC7, GRIN1, PEX16, ADRM1, XRCC3,
CAMK2A, CCNP, PRKACA, KIFC1, KPNA2, SNCB, RAB3A, GABBR2, GABRD, ABCB8, ATP13A2, PLPPR3, HRAS, TSPO2, LMTK2, TGM5, RCC1, NCLN, CHAT, TRIM25, DDX49, ARHGDIA, BRMS1, CCNT1, POU5F1B,
SNN, AAMP, ILKAP, PPIG, TUBA8, CNTFR, USP39, SCNM1, FANCC, ABR, RAB35, RFX2, U2AF1, CACTIN, TUBB4B, GH2, GRK2, MKI67, ARPC5L, NOC2L, MYO15A, SIGLEC5, ZC3H3, PSMC4, SPTB,
E2F1, GID8, DSCAM, RNASET2, BIRC5, RAB5C, MXD3, KMT5A, CCL2, HNRNPUL2, PPP6R1, TOX4, PRKCE, ARTN, SERPINB8, MAPK8IP2, VIPR1, NOX1, RGS6, SUPT6H, SIT1, CBX4, CDT1, PEX2, SLC25A22,
PYY, TPSG1, KRT9, BSG, BRSK2, ADAP1, ISOC2, NEUROD6, CNOT3, ZNF286A, REM1, EDN1, PPP4C, MAX, CACNB1, SPRING1, OLFM1, CASR, SLC38A12, SEMA6B, NOP56, ENDOD1, EPHA1, CDX1, ZNF428,
GPA33, PGPEP1, EMD, RETSAT, SGK2, BARX2, COPE, PDCD1, EDA2R, RAC3, BTNL3, GNAO1, MYH7B, HIF3A, GPR52, CHPF, CEND1, TIMP2, ADISSP, CHIT1, SHC3, NOVA2, CCT8, NPDC1, ANGPTL8,
MED9, RBM38, UBE2S, GIT1, MPPED1, ICOSLG, MAST1, NDRG4, PRPH, SAA4, CDR2L, ZFTRAF1, SYT2, PSMD13, CHRNB2, GPC1, NFKBIB, SLC16A8, LY86, NCR2, AGPAT2, FZR1, ANGPT4, PDE6G, KANSL3,
NPLOC4, PHKG2, SUSD4, ACOT7, GLRA2, CACNG3, CNTN2, AVPR1A, PPP5C, PRSS53, DDX51, ADCYAP1R1, IFI6, IRF7, EPB41, BCAS4, CADM3, PRAMEF11, SLC17A4, RASSF7, HTR3B, SURF2, NTSR1, AQP4, GATAD2A,
MAPK8IP1, GRB2, GLE1, LINC01587, DGKZ, B4GAT1, CDC37, WDR62, OMG, GPR12, SCN10A, C1orf35, IRF2BP1, DOC2B, DBH, BOP1, CCL24, MRPL12, DNAJA4, PNPLA2, ABCD1, AVPR1B, INE1, PRR34, KRT20,
REEP2, TXNL4A, SSTR4, SLC8A2, TGM4, AHCY, MARCHF2, APMAP, POR, HSF1, MAPKAP1, IGFBP2, TEX13B, VPS53, PGBD5, PRPF6, TMEM183A, ABCA3, SLC22A14, P2RX3, RRP9, ATP5F1D, VAV2, OBSCN, DNASE1L2,
AP1S1, SMARCB1, GUCA1B, YKT6, GNB2, TUBB4A, AGER, LGALS4, AMH, CPNE6, CACNB3, AKT2, KLHL1, PLEKHJ1, ABCF2, APLP1, BEST2, COPS7B, CCNK, S100G, RASA3, UBE2O, CEPT1, MMP24, PAK4,
MRPS12, ADRA2B, BICDL1, GDPD2, CENPO, THRB, ZNRF4, PROP1, LRRFIP2, DPM2, DOHH, CYP4F12, LSM12, ARHGDIG, GNG3

Gene list: BRD-A89354030
